Organism: Homo sapiens
Source: Enrichr library LINCS L1000 Ligand Perturbations
Set type: genes differentially expressed after treatment with a ligand
Resource: https://clue.io/

Up-regulated or higher (136):
ADAR, ADM, AIM2, APOBEC3G, APOL1, APOL2, APOL3, APOL6, ATF3, BST2, BTN3A1, BTN3A2, BTN3A3, C1QA, C1QB, C1R, C1S, CASP1, CASP10, CASP7, CBR3, CCL4, CCL5, CCL8, CD38,
CD74, CFB, CLEC2B, CNDP2, COL4A1, CTSS, CXCL11, CXCL9, DDX60, DUSP6, EIF2AK2, ETS2, GBP1, GBP2, GCH1, GLRX, GOLM1, GREM1, GZMA, HCP5, HERC5, HLA-C, HLA-DMA, HLA-DMB, HLA-DPA1,
HLA-DPB1, HLA-DQB1, HLA-DRA, HLA-DRB1, HLA-E, HLA-F, HLA-G, ICAM1, IDO1, IFI16, IFI27, IFI30, IFI35, IFI44, IFI44L, IFI6, IFIH1, IFIT1, IFIT2, IFIT3, IFIT5, IFITM1, IFITM2, IFITM3, IGFBP7,
IGHM, IL15RA, IL32, INPP1, IRF1, IRF7, IRF9, ISG15, ISG20, LAMP3, LAP3, LGALS3BP, MCAM, MCUB, MDK, ME2, MICB, MX1, MX2, NDRG1, NMI, OAS1, OAS2, OAS3, PARP12,
PDE4B, PLA2G2A, PLAAT4, PLSCR1, PRF1, PSMB10, PSMB8, PSMB9, RIGI, RSAD2, RTP4, SECTM1, SERPING1, SHFL, SOCS1, SOCS2, SOD2, SP110, SP140L, STAT1, SULF1, TAP1, TAP2, TAPBPL, TMEM140,
TNFAIP2, TNFAIP3, TNFAIP6, TNFSF10, TRIM22, TYMP, UBE2L6, USP18, VCAM1, WARS1, XAF1

Down-regulated or lower (174):
ATP2B1, FCER1A, WWP1, FGB, UBE2E3, HOXC6, GABRP, FGA, QPCT, INHBB, KRT15, EREG, DDIT4, OXTR, NFATC3, ASCL1, KRT4, PPBP, ADK, AKR1C1, CLDN10, AQP3, CLTB, FUCA1, S100A10,
PEG3, APOD, KCNN4, ARHGAP12, SLC5A6, FZD2, CBX6, TM4SF1, PVALB, CRCT1, GDI2, EFHD1, LDOC1, IGFBP6, SORL1, COL2A1, SPRR1B, SLC47A1, OBSL1, MAP3K9, AKR1C2, CRNN, S100A2, ALDH5A1, H2BC8,
LRP4, AMIGO2, HPGD, TF, CRABP2, S100A8, SCEL, TXNIP, AKR1B10, IL1RN, WIF1, DNAJC12, PLAAT1, RGS2, CYP1B1, S100A14, MPZL2, F13A1, HS3ST2, NPY1R, SFN, KLK6, HSPA8, TGFA, PRKCA,
PBX1, CCK, IGFBP4, SMAGP, TM4SF4, PTGDS, RASL11B, ANPEP, BBLN, TRAK2, COG2, SMYD3, MMP7, CXCL12, CHST2, INSIG2, ZFP36L2, APOH, PDGFC, HOPX, ANOS1, CLIC3, C1orf115, BIK, DMD,
CPD, EFEMP1, TRPS1, KRT19, CFD, CD1E, DKK1, PPL, DLK1, NPDC1, EMP1, CTSH, FBLN1, ANXA1, SLURP1, AZU1, PKIA, MAPK13, ABCC3, SEPHS1, NEBL, SERPINA5, FGFBP1, VTCN1, PRSS3,
SGPL1, RBP1, SPINK5, TGFB2, TSC22D3, MAL, IGHD, FAM169A, PPP1R3C, APLP2, NOTCH2, SPRR3, ADD3, ALDH3A1, KRT6A, FMO2, BEX1, FABP4, COL4A5, CST6, PTGES, ABCD3, C1orf116, LOC220594, ZNF185,
KRT14, LYPD3, SERPINA1, SYBU, FGG, CLU, SLC35F2, PADI2, KRT5, PEG10, RAB15, AKR1C3, NFIB, H2AC6, TACSTD2, VNN1, PIK3R1, CST3, CXCL14, SMAD3, NAV3, CERS6, NUP85, RGS4

Set: IFNG-BT20
